# Desipramine

Organism: Homo sapiens
Source: Enrichr library Proteomics Drug Atlas 2023
Set type: proteins whose abundance changes after treatment with a compound
Resource: https://www.nature.com/articles/s41587-022-01539-0

Up-regulated or higher (148):
KLHL5 NR1D2 ZSCAN31 TPGS2 HHEX SNRNP35 LIME1 ATG12 DNAJB9 TIGD1 SLC25A21 UPRT SEMA4D ERCC6L2 CRYM HMGCR RPE SPEG RASSF2 FAR1 CPE CCDC28A CAMTA1 IFITM3 GALNT5
MID1IP1 FAM219A TMEM120B PAH B4GAT1 CRELD1 SGK3 HS6ST1 FBXW8 MTMR8 SUPT4H1 ZNF189 ATXN3 EEF1A1 SLC38A12 SEC14L1 FGFR4 CD63 TSPAN3 KALRN NFE2L1 ZNF205 MSLN NADK ZC3H12A
EGFL7 MICB SREBF1 WWC3 DCHS1 SLC25A46 RBMS1 GALNT4 PLPP2 SMARCD3 CST6 SSNA1 PALB2 ZNF160 COL18A1 SCD LTBP3 SUCO PRRG1 ALK KBTBD11 COQ10B STC2 SPOPL GRK5
FBLIM1 MVK LMCD1 CDKN1A FBXO17 CIB1 NBR1 GON7 MSMO1 KIAA0513 ZBED6 KCTD6 EEF1AKMT1 FADS1 VWA1 PTPRB HMGCS1 ASXL2 HSPG2 ESPN FCHSD2 PPARD STYK1 TXN2 UBE2L6
BACH2 ADCY10 ZNRD2 LINS1 ZNF513 TET3 SQLE NECTIN3 SCMH1 TBP MTF1 ARID5B CEP85L COL1A1 CHST12 IDI1 TSC22D2 HS6ST2 COL12A1 TNFRSF6B ELK4 PLK4 SHROOM3 RPL31 FDFT1
SLC35E1 MOSPD1 DENND4B MAPKAPK5 MARK4 IGFBP6 DHFR HMCN1 CILP2 TET2 RCHY1 ACAT2 STARD4 ZIC2 USP18 FAM117A UBXN8 ZNF600 PDE7A LPIN1 DSCAML1 ATG2A ZSCAN26

Down-regulated or lower (140):
NDUFS5, MYOM2, CCDC90B, ADAT3, HSPBAP1, MRPL47, CACUL1, ASAH1, MALSU1, PPM1H, USP46, MRPL27, NMU, COX5B, ISL2, MRPS33, GTPBP10, PPT1, MRPL2, MRPL15, NDUFS4, MRPL22, MRPS18C, MRPS14, FGGY,
RHOQ, TFPI, SLC25A44, UQCRFS1, APOBEC3F, MRPL13, CBX7, LAMP2, NDUFA10, MLXIPL, MRPL44, MRPL45, MRPL14, COX6C, MRAS, TMC6, MRPS30, COPRS, MRPS18A, UQCRB, LAMA2, MRPS11, CELSR3, UQCRC2, ALKBH1,
HOXA9, MRPL24, ARHGEF4, PSEN2, MRPL9, SIGIRR, MRPL58, MUS81, MRPL28, CCDC112, ZNF805, CHCHD1, BCDIN3D, MRPL38, SLC25A52, USF1, NDUFA13, DHDDS, DNASE1L1, NDUFC2, RAD1, NDUFA7, MRPL41, ATP2C2, SYPL1,
MRPL52, MRPL39, SH3BP2, CCDC158, NDUFB8, SDHAF3, MRPL19, AKR1C3, USP43, ZFP90, MRPL49, MKS1, ZNF670, NDUFS1, BTBD1, UQCRQ, MRPL37, NRXN3, SDF2L1, MRPL35, NDUFAB1, MRPL57, MRPL50, NDUFA12, MRPL16,
ZNF460, MRPL33, MPC2, COX7A2, COXFA4, CLN5, MRPL34, ZNF551, NAAA, STX2, CDK11A, LSM5, TAPT1, HMGB2, MRPS21, COX7A2L, MRPL55, JOSD1, MRPL4, MRPL11, MRPL43, TRIM62, MCFD2, GRTP1, MRPL51,
RETREG2, MRPL30, GADD45GIP1, MRPL3, SEL1L3, RCBTB1, NDUFB9, MTG1, RITA1, MRPL17, TMEM179B, POFUT3, MRPL32, MRPL18, FBXO42
